Organism: Rattus norvegicus
Source: Enrichr library DrugMatrix
Set type: genes differentially expressed in rat or human cells and tissues after a compound
Resource: https://ntp.niehs.nih.gov/drugmatrix/

Up-regulated or higher (299):
C17h6orf62-ps1 Pgam1 Psme4 Hsd17b6 Slc25a33 Fez2 Rbis Apcs Npm1 Fsaf1 Pdk4 Acaa2 Rcl1 Mrpl28 Klc4 Myo1b Tmed7 Pnpla2 Nr1i2 Rpsa Mtarc2 Rbm8a Canx Tspan12 G3bp2
Pttg1ip Cth Unc50 C1h11orf58 Tmed2 Acadvl Rnf139 Ccdc47 Acaa1b Slc25a25 Hal Serpina10 Timcc Sumo3 Eif4a1 Klf9 Clpx Ccl6 Fcna Sds Rbm39 Nrbp2 Hmgn1 Psma6 Arl2bp
Bzw1 Cks1b Fuom Sult1e1 Rps6 Kynu Ppif Pccb Adi1 Acsl4 Rpl32 Nudt4 Tgoln2 Ubl3 Ilk Atp6ap2 Uqcrc2 Ehhadh Ube2g2 Zfp36l1 Cfi Crot Cox7b Pck1 Rab5if
Nipsnap1 Cd302 Cox7a2l Slc40a1 Timm10 Ece1 Igfbp3 Chchd3 Slc38a2 Mat1a Ptcd3 Ndufa5 Adora3 Atp5pb Plaat3 Arl1 Itpa Fetub Gpat4 Rack1 Zfand6 Spp2 Phb2 Selenop Avpr1a
Cyp2c22 Crem Cavin3 Gjb1 Map2k5 Acsl1 Ankrd13c Mrpl18 Tcp1 Gls2 Crb3 Rsl1d1 Spcs3 Mst1 Fmo5 Ndfip1 Mdh1 Uox Mlycd Gc Ctla2a Tmem11 Cyp1a2 Papss2 Sult2a1
Il1rap Isca1 Rbm10 Hnrnpk Prodh1 Rpl6 Cdo1 Cycs Nupr1 Stat3 Pnrc1 Ppa1 Decr1 Hacl1 Copb2 Babam2 Ldhal1 Glod5 Gnpnat1 Rpl12 Psma5 Smim7 Tbca Tm4sf4 Rpl23
Psmd9 Fbp1 Btf3 Nudt7 Txndc12 Gk Aif1 Hspb8 Nedd8 Ybx3 Rps19 Fgf9 Mat2b Havcr1 Fbxw5 Gstm1 Gsta3 Dst Tbce Tmem14c Cyp3a9 Use1 C5l1 Kdelr2 Rpp14 Zfp354a
Insig2 Rab6a Fmo3 Pcbp1 Cyp7a1 Lamp1 Sult1a1 Pah Pnrc2 Acox1 Rbp1 Nlgn2 Tmem38b Mgst1 Ipo7 Klf15 Mrpl15 Eif2s1 Serf2 Abcb11 Alcam Akr1c14 Atp2b1 Dpyd Psmc1
Ctss Serpina3m Selenof Slc38a4 Sar1b Marchf6 Arf4 Bola1 Hspe1 Dstn Ube2b Cisd1 Ppcs Prdx4 Ephx2 Retreg1 Psma4 Immt Aldh3a2 Hprt1 Atp5mc3 As3mt Vdac3 Snrnp25 Creg1
Ctsl Vmp1 Ndufb5 Apoa2 Adtrp Aspg Txnip Polg2 Rps8 Mpc1 Bpnt1 Popdc2 Cxxc5 Hdip1 Ftcd Washc3 Prps1 Sypl1 LOC679725 Cdc50a Ap2m1 Cmbl Ahcy Tfrc Cltc
Grpel1 Sephs2 Cpt1a Wbp1l Cept1 Rab29 Mrps35 Kgd4 Cdh1 Srd5a1 Pbld1 Cp Apoe Ppp1cb Pdia4 G6pc1 Ttc1 Atp1b1 Dnajc15 Timm8a1 Rnase4 Lmbrd1 Mtch2 Tat Bet1
Rapgef4 Serpind1 HIAT1 Atp6v1h Eif5 Rab17 Hp Yrdc Plpbp Ap1ar Selenow Mfsd2a Serp1 Vdac2 Fh Ces1c Gnmt Btbd1 Pitpnb Acadm Pcca Cnppd1 Serpina3c

Down-regulated or lower (301):
Enpp3, Akr1d1, Lrp1, Clu, Abtb2, A2m, Tmem205, Akr7a3, Psme1, Kmt2b, Urod, Cdc42, P4hb, Cd74, Pxmp2, Comt, Rps17, Anpep, Ak3, Acly, Dusp2, Msmo1, Manf, Tram1, Ghdc,
Bach1, Proc, Urah, Hadh, Gck, Gckr, Dnpep, Chst10, Icam1, G0s2, Scp2, Tgm2, Atp6v0b, Atp5mc2, Nit1, Tcea3, Eef1b2, Cyp2e1, Mvk, Ca3, C9, Sorbs1, Ninj1, Dhrs3, Nrep,
Asic3, Fasn, Nr1h4, Ccs, Rps15, Pecr, Haao, Tsku, Ldha, Snx3, Depp1, Psmb4, Ctdsp1, Mgat4b, Slc25a30, Spon2, Ptgr1, Slc5a7, Myadm, Slc37a4, Pnp, C1s, Rpl10, Tmem176a, Rai14,
Pklr, Ebpl, Mag, Ctsh, Katnbl1, Hcfc1r1, Tpsb2, Masp2, Osgin1, Araf, Amfr, Rps3a, Slc10a1, Serping1, Hand1, Rnls, Gars1, Fmo1, Mrpl17, Ctsc, Cebpa, Gucy1b2, Crym, Rmnd5a, Furin,
Etfb, Idi1, RGD1561181, Plbd2, Txn1, Shmt2, Ndufb7, C4bpb, Fdft1, Hsd17b2, Gstt3, Baat, Trap1, Akr1a1, Stard10, Alas1, Akap4, Alb, Ndufs2, Fam120a, Ndufb8, Mrps5, Copz1, Apoa1, Grhpr,
Eef2, Glul, Aox1, Bri3, Hhex, Smad5, Cyp2a2, Slc2a2, Fabp1, C1qb, Kcna2, Lcat, Slpi, Pabir1, HSD3B, Pgls, S100a16, Enpp2, Fgb, Atp5mc1, Hibadh, Stbd1, Cpb2, Acss2, Rpl29,
Retsat, Cuta, Mdh2, Bkgd, Fth1, Dgat2, Ssr2, Gsta2, Mif, Prdx1, Echs1, Gclm, Vps51, Tmem150a, Kdelr1, Nipsnap3a, Slc27a2, Hpn, Vkorc1, Cxcl12, Sars1, Arap1, Hmgcs1, Pyroxd2, Ethe1,
Gadd45gip1, Klkb1, Trappc1, Cldn3, Stac3, Prkd3, Rpl39, Ugdh, Pdk1, Ephx1, C1qbp, Tmbim6, Slc22a18, Pigr, Rida, Smpd1, Dio1, Pex19, C4bpa, Atp5f1a, Ddc, Tst, Adipor2, Nit2, Arg1,
Vtn, Hspa8, Farsb, Ppdpf, Azgp1, Csrp1, Psmd4, Upb1, Stmp1, Bckdhb, Nherf1, Atp5f1c, Cops9, Fabp7, Gamt, Micos10, Yipf1, Arhgef19, Rarres2, Tpt1, Ndufa3, Ndufs7, Abat, Wfdc2, Gbe1,
Fads2, Fzd5, Tln2, CES5, Banf1, Lhfpl3, Ankrd46, Csad, Abcc6, Sert1, Cideb, Rps20, Cela1, Wbp2, C3, Capn15, Tspan31, Rps11, Bsg, Gcgr, RGD1565157, Abhd14b, Dpys, Macrod1, Nme3,
Atp5f1d, Ang, Pgap6, Tubb4b, Alad, Eci3, Asgr2, Nsdhl, Apoc1, Ibsp, Ppp4r3a, Mgat3, Cyb5a, Hrg, Hao2, Lage3, Khk, Perp, Prph, Rps10, Mtarc1, Reep6, S100b, Gch1, Pon1,
Cpn1, C18h18orf32, Cyp51, Rpl18, Plg, Usf2, Larp4b, Naxe, C13h1orf115, Pc, Me1, Slc66a2, Rrp7a, Fads1, Ei24, Cib2, Sc5d, Rpl35a, Tsc22d1, Cyp2c11, Ndufb10, Pts, Cyp3a18, Myh9, Srrm2,
Mpst

Gene set: Methyl Salicylate-444 mg/kg in Corn Oil-Rat-Liver-0.25d
